Gene set: BC-82-PP66_10uM
Species: Homo sapiens
Database: Harmonizome dataset NIBR DRUG-seq U2OS MoA Box Gene Expression Profiles
Description: Dose=10uM, (E)-N'-(1-(5-chloro-2-hydroxyphenyl)ethylidene)-3-(morpholinosulfonyl)benzohydrazide, KDM1A inhibitor;KDM1A (LSD1) inhibitor targeting KDM1A (Novartis, 135743577)
Link: https://pubchem.ncbi.nlm.nih.gov/compound/135743577
Set type: drug perturbation
Association: gene-drug perturbation associations by differential expression of gene following drug perturbation
Measurement: gene expression by RNA-seq

Increased expression (487):
PGK1, KISS1, ATP6V0B, TIMP1, RPL31, GAPDH, GUK1, SDC4, RPL18A, KRT17, PRR9, TPI1, SLAMF9, MZT2A, RPS5, SLC2A1, ZP4, NDRG1, P4HB, S100A9, PLAUR, RPL37A, LINC02762, SACK1A, ENO2,
CA9, TNIP1, LOC112694756, IER3, EIF4EBP1, TAC4, HLA-B, SPHK1, LRRC8A, RPS14, HRNR, PPP1R14B, RPS18, ENO1, RPLP1, HLA-A, HDAC5, RPL28, RPS9, PMEPA1, RPL35, LGALS3BP, KCNMA1, UPP1, BIK,
SYTL3, RPL7A, FAM162A, ALPL, DDIT4, PPP1R16A, P4HA2, RPLP2, QSOX1, TGM2, CLTB, ASL, RPS3, MFGE8, TMSB10, MMP9, ESM1, UBALD2, RPS2, GALE, NOP53, VKORC1, SLC25A37, PHC2, SPSB3,
SEMA7A, RPL15, ISG20, SERPING1, RPS19, STC1, DNPEP, RPL37, CSF2, CTSB, SFTPA2, SPNS1, EFHD2, PSMD2, DDX41, MMP10, GRINA, CSRP1, SH3BGRL3, FAU, SLC6A8, CD81, PPIB, C1QL1, BRK1,
FXYD5, CDPF1, CLMB, ITGB5, EEF1D, FIBCD1, CD59, PLEC, SH3GL1, RNF145, SSR4, RPS15, S100A10, WDR54, TMEM158, CD44, LGALS1, RHOG, NR4A1, SFXN3, LY6E, FKBP1A, ITM2C, LCE1C, CMTM3,
HMGA1, SPNS2, TM4SF1, AMPD2, RPSA, GRN, PPP1R18, PHPT1, CAMK2N1, MZT2B, MPG, METTL26, CST3, OCIAD2, C12orf57, SRPX, SERF2, ARPC1B, VGLL4, GDPD5, ARPC4-TTLL3, IDH2, ISG15, TMEM200A, SEC61A1,
HGS, COTL1, FOXD1, GSTP1, TRAF4, NECTIN4, DDTL, TRAP1, GNPDA1, IL2RG, SLCO5A1, CYB5R3, OSBP2, HLA-E, PLK3, ETV4, GDF15, PPP1R3B, ACAP1, HPCAL1, LRRC75A, ACADVL, PCSK1N, NDUFB8, PPP1R15A,
S100A6, CKB, LDHA, MGAT5, RALY, PHLDA3, SSR3, PIEZO1, ALDOC, CD82, PFKL, CCL3, RELT, CPNE2, PFKFB4, ARLN, ABHD14B, IL1A, PLAU, FN1, KIFC3, MAFF, MFSD12, MMP14, TK1,
TOM1, CIB1, UBA52, ATP13A2, TAGLN2, SMAGP, GAST, TPBGL, C11orf68, ST3GAL4, MFAP5, NPDC1, MDFI, PPP2R5B, RPL3, SNTA1, RHOC, RPL41, WDR13, PTPRF, AUP1, TOMM34, CNPY3, EDARADD, NEDD4L,
FLNB, ARC, MYEOV, AURKAIP1, INHBA, RNF24, KRT15, VMA21, OST4, CHPF, SERINC2, RPL8, ABHD4, GPX1, MT2A, ITPKA, TREM1, MAPK7, SLC75A1, DNMBP, SLPI, DMBT1, SLCO4A1, MPRIP, BCL2A1,
B3GAT3, PDLIM4, TLE5, NR1D1, RBM38, LIMK2, RPL10A, TBC1D9B, TMEM132A, EGFL7, WASF2, COL4A2, SCG5, SCO2, C5orf46, GPR176, SHMT2, JOSD1, GBP5, TRAF1, SPRR2D, ITGA5, GIT1, AGPAT2, CCL4,
STARD3, CERCAM, UBC, SERTAD1, AVPI1, ZNF581, RPL36, GPA33, ARHGAP22, CSRNP1, BHLHE40, COL22A1, HLA-C, APOBEC3B, ETNK2, PXDN, MAST4, RPL23, ITPA, C19orf81, PLOD1, MGAT4B, IFITM3, GNB2, SAA2,
ALKBH5, GPR146, RORA, DLGAP4, S100A11, EMP3, FSTL3, NLRP3, COX4I1, ACTN4, CASP4, CXXC1, TAX1BP3, SUGCT, SEC61G, DUSP7, ABTB1, GLIPR1, TWF2, IFFO1, TMEM134, LIMCH1, RNMT, ZMYND15, PER1,
SH2D5, TRPV4, RTL8C, PFKP, AP2S1, UNC119, FGF5, FBL, MAPRE2, BCL7C, HOOK2, SLC37A1, AEN, SMIM29, DGKD, LOX, AKR7A2, NCKIPSD, MGLL, IDH3G, SLC2A3, ERGIC3, GABARAPL1, TIMP2, CLPTM1,
DRAXIN, RPL13A, PRRX2, RIMKLA, CD63, HERPUD2, MFSD2B, IL18, DRC4, SAMD4B, POLR2I, MED15, HAGH, CLIC1, MDH2, NEDD9, DENND1A, DYNLRB1, AGTRAP, MARCO, TRPM2, FKBP1C, DVL1, FBXW5, UBXN6,
MTFP1, PKM, SLC25A39, CLEC11A, TMEM258, EHBP1L1, CIAO2B, EMC10, TMEM160, RPL29, FAAP20, SNRPD2, SH3PXD2A, EI24, TMCC2, CYP1A1, ARHGEF16, RAB38, MAP1S, PRR20G, ERFE, SLC39A13, CD3D, MYH16, MIMS2,
ROBO4, GPX4, SLC25A22, MYO1E, HEXA, TEX264, PGF, PES1, MYBL2, MAP2K3, TPST1, RELB, MXD4, IRAK1, RAB20, CARD19, DEPP1, EXTL3, ANKRD9, BNIP3, COL4A1, KRTAP2-3, PIH1D1, TPTEP2-CSNK1E, SERPINE1,
AMIGO2, ZFYVE19, RHOF, DGKI, RNF181, RABGGTA, FRMD4A, BNIP3L, CREB5, RFNG, MAF1, FOSL1, RNASEH2A, LONP1, DOCK4, MMP3, SYTL1, ASGR1, C14orf132, SUMF2, MAFK, NINJ1, NT5DC2, NCAPH2, VEGFA,
DPYSL4, TRAF7, MRC2, CD99, AGO2, CDH4, CLPP, ZNFX1, FGFR1, TSPO, NFKB2, CALR, CD40, DNAJB2, PDPK1, CRTAP, LY6K, IL7R, POLR2H, GLRX, LAMB3, LAPTM5, PIGT, TPGS1, B4GALT7,
RALGDS, RPL30, S100A2, UBTD1, PPP1R13L, MPP4, LZTS2, PPY, MMP2, ABHD12, METTL27, IL11

Decreased expression (326):
DHRS2, CDC20, HSPA1A, TPM1, CLPTM1L, HSPA8, SNAPC1, HSPB1, CCNB1, CDKN3, DNAJA1, ID1, NDUFB10, BMP4, TUBB4B, MAGED1, RUVBL1, HDGF, CDCA3, PRAME, AP1M2, PCLO, CRYAB, HSD17B10, BIRC5,
JPT1, MRPL20, UQCC3, HSP90AB1, PLK1, KRT10, ELAVL1, FZD2, ERG28, TUBB, KNSTRN, SPSB2, FDFT1, IFT22, SFPQ, KIF20A, PIF1, KRT81, ZKSCAN2, HNRNPD, UBB, SRSF7, UCP2, TRIM16, SDF2L1,
GLS2, MSMO1, CCT7, HNRNPH1, TIMM10, NDUFAF8, XPO1, HNRNPA2B1, VCP, NAA38, COPS4, PSRC1, FOXS1, ANKRD2, TMSB4X, BEX3, ITGAE, PTTG1, DNAJC8, DNAJC5, HSPA1B, HNRNPAB, STMN1, TIMM8B, KPNA2,
ATP5F1E, DLGAP5, PSMB6, MRPL52, PCBP1, TNNI3, AURKA, UBE2C, SERPINH1, SKA2, TROAP, BOP1, MCM7, TAF7, PTMS, DNAJB1, GSTM4, TUBA1B, RRP36, CCT6A, ILF2, CDK4, CALM2, PFDN1, KRT80,
FASN, EBNA1BP2, SUMO2, TFDP1, XRCC6, SRSF2, KIF18B, CCT5, JTB, RPL7, CYCS, LMBR1, FUS, ADSL, MYL9, TARDBP, NDUFAF3, DYNLL1, ROGDI, DHCR7, HNRNPU, SUPT16H, ZNF404, MAGEA3, WDR46,
NME1-NME2, MCM3, CCNB2, POP5, CD70, SERTAD4, SREBF1, PRDX1, DCTPP1, SACK1D, EWSR1, TMEM167A, TRAPPC1, FLOT1, POLR2L, NPM1, SRSF3, FKBP4, HMBS, PIGW, LOXL4, TCP1, NELFE, ANXA10, TMPO,
UQCRFS1, PDLIM7, FTL, TMEM37, SLC7A11, CCT2, HNRNPDL, FUCA2, SNRPG, ALDH3B1, PIMREG, LAMTOR4, MLF2, DALRD3, C1orf198, PPA1, SNRPC, NCOR1, KPNB1, PAFAH1B3, TNNT2, HSPA5, ALPP, PDZD2, CENPF,
ATP5PF, COA6, SIVA1, UQCR10, DNAJC9, HDGFL2, PRELID1, RAB32, TOP2A, MORF4L1, BLVRA, NME3, TACC3, NOP56, ANKRD40, CWC15, NF2, ECI2, ZNF580, MAGEA1, SH3D19, SPACA6, RHOB, QPRT, DCBLD2,
SALL2, TIMM13, DEF8, SOD1, MRPL58, MAB21L4, NDN, PTOV1, HSPBP1, FADS2, COA7, HNRNPK, TSEN15, TUBG1, HAPLN1, TRA2B, CCDC142, PRPF19, NUDC, TMEM126A, IDH1, MSH6, NUBP2, SAFB, CCDC167,
HR, GTF2A2, MRPL13, ARHGEF39, TOE1, GNB1L, DCTN3, ATP5F1A, HNRNPA3, INTS4, SSC4D, IPO4, BMS1, EEF1E1, DHX9, HSP90AA1, TTF2, NDUFA2, SATB2, HMGB2, POLR3H, ARID1A, CCDC12, SCD, CCT3,
RTCB, MKI67, COA3, NQO1, YWHAZ, MRPS34, EPB41L3, RNF115, KIF22, RAN, NACC2, USP39, TIPE1, ANP32B, MPZL1, PRELID3B, CNPY4, ID3, RBM14-RBM4, XRCC5, NCBP2, SRSF9, PPP1R8, ATP5PB, SYNPO,
HMGN2, YWHAE, TOMM22, MED20, ANAPC11, TGFB2, HNRNPC, PTMA, ANAPC15, PSMC3, AAGAB, CSE1L, MRPL51, IFI30, CKAP5, WDR82, NAP1L1, LUC7L, DHCR24, ANAPC7, USP22, ALDH3A2, NUCKS1, CKS2, RABEP1,
TRIM6-TRIM34, GLIPR2, SAMD11, AXL, HSPE1, STIP1, NPPC, SLC29A2, ADNP, HJURP, PDLIM2, DTYMK, MAGEA12, COMMD9, TNRC6B, FTO, DNMT1, KIF23, MFAP1, POTEF, KDM1A, PGAM5, HAX1, PAF1, STARD8,
CYB5B
